Organism: Mus musculus (genes given as human orthologs)
Source: ChEA3 benchmark signatures
Content: genes that go up after a single transcription factor is knocked out, knocked down or overexpressed (GEO study)

Genes (283):
GSTM5, KDM2B, NOCT, TMEM14C, VPS4A, LSM14B, MAP1LC3B, MESP2, CSTB, PTGES3, CHCHD6, ATP5PD, TFAP2C, GLI2, DUSP1, SMIM14, PROC, PSMB4, GOLPH3, MKRN2OS, POLR3A, PHLDA2, GTF2B, ANKRD13A, FNBP1L,
PSMB7, RAB11A, SIRAL2, DNAJC9, DNAJA1, MINDY1, CPA1, ARF3, VKORC1, CD177, TKT, AVPI1, DBT, NSMCE3, CXCR3, PTTG1, SAR1B, MREG, MPZL1, CHST7, TNFRSF19, IDH3G, CS, TMEM164, EHF,
CNST, DNAJB6, NUP88, KCTD3, MPHOSPH6, DAD1, RNF6, CLDN9, TMBIM1, GJB2, RPLP0, NDUFA8, SPRY4, TNK2, CDCA5, E2F2, GPD1L, OTUD1, PPTC7, SPTSSA, SMCO4, PTPRE, GRINA, NUP188, BLCAP,
CALM1, LBR, ANGEL2, PPA1, SETD4, CDKN1B, UQCRB, LAMB1, MOS, SCPEP1, SMAGP, DYNLT5, EEF2K, CDC50B, RELL1, SUCLA2, SOD1, ARL6IP1, ELOVL5, DUSP14, ARG2, PLTP, ALDOA, TRIM61, MT4,
FAM151A, CYB561A3, PLA2G4F, GPD2, USP4, FABP5, OSBPL2, SAP30, CRELD2, ESCO1, RRAGC, RPS29, DPYSL3, MSANTD4, TUBA1A, BMP15, RASSF5, GRN, PROM1, CRABP2, CNBP, U2AF1L4, GPRC5A, DPY30, INSM1,
ARHGAP11A, RNF181, TMEM70, ASTL, CD7, MAT2B, SLBP, CCNB1IP1, NFYC, HTRA1, EMG1, CALM2, MTARC2, LRATD2, PRR13, PRDM2, SBK1, CTNNAL1, LAPTM4B, EEF1B2, POLR1H, RPL7A, RPL13A, CLIC4, SHCBP1,
TKTL1, ARMC10, ACOT9, LURAP1L, PLD2, ADA, PRXL2A, BRIX1, LGMN, IGHG1, ZFAND5, IFRD1, PNMA5, RPS4X, AHCY, JAG1, PIGQ, ACOT13, NAE1, ATP6V1C1, LGALS3, GYG1, OSBPL11, RPL39, GALNT6,
CHSY1, UBAP2, HSDL1, CKS1B, ODC1, CTNNA1, CD72, PHB2, NHEJ1, TM2D3, ZFYVE21, ZCCHC10, DPPA2, ATP5MC3, PSENEN, EIF1, UBA3, SLC45A3, ELF3, RPL10, DYNLT3, CDC6, SIPA1L2, CNOT7, UPP1,
LMO7, SERPINE2, SLCO4A1, FAM117A, ZP1, NDUFA2, LRRC40, DEPDC7, ECHDC3, CCDC69, CDR2, UBE2U, HNRNPK, KPNA7, RHOBTB3, NDRG4, SARAF, AK2, CDH1, GAS2L3, KIT, ALDH1A2, MRPS31, KBTBD8, RGS2,
EIF1B, ARFIP1, CENPT, CCDC47, PNP, RPS28, PCNA, MYH2, AURKC, RPS20, SYNGR2, DAZL, CSRNP2, LRWD1, CDC42EP3, ZNF496, INSIG1, FLCN, PDCL3, YWHAQ, ELOVL1, TVP23B, HINT1, SLC15A4, MED20,
TDP2, RAPGEF2, ELOF1, SOCS7, GSDMC, RPL34, RCHY1, KRT79, POLR2D, KLF17, CUL5, ABHD16A, HMGCS1, HMGN5, BNIP3, ICE1, NRBF2, NPC2, TCL1A, DDIT4, TXNIP, MFF, PDHX, KPNA2, PSMB3,
MAP1LC3A, EEF1A1, TXNDC9, BDH1, UNC50, CNPPD1, CCNO, ATP6V1G1

Experiment: BNC1 KD MOUSE GSE4029 CREEDSID GENE 97 UP
